GSE153867 6 V 3 OLAPARIB HUMAN
Homo sapiens, Enrichr library RummaGEO DrugPerturbations 2025

Study: GSE153867
Set type: genes differentially expressed after treatment with a drug or compound
Resource: https://rummageo.com/

Up-regulated or higher (1770):
AADAC, AAR2, AATF, ABCC2, ABCC3, ABCC4, ABCD3, ABCF1, ABCG2, ABHD11, ABHD17C, ABHD5, ABO, ABT1, ABTB3, ACAA2, ACAD8, ACBD3, ACCS, ACD, ACER3, ACLY, ACOT9, ACTG1, ACTN1,
ACTN4, ADAM12, ADAM23, ADAMTS1, ADAMTS16, ADAT2, ADGRF4, ADGRG1, ADGRL2, ADORA2B, ADRA1D, ADRB2, ADSS2, AFAP1L1, AFAP1L2, AFG2B, AFG3L2, AGPAT5, AHCY, AHDC1, AHSA1, AIFM2, AIG1, AK2, AK4,
AK8, AKAP1, AKAP8, AKR1B10, ALDH18A1, ALDH1A3, ALDH3A2, ALDH5A1, ALDOC, ALG3, ALOX15B, ALS2CL, AMOTL1, AMOTL2, AMPD3, ANAPC15, ANAPC2, ANGPTL4, ANK1, ANK3, ANKEF1, ANKRD10, ANKRD13B, ANKRD18A, ANKRD27,
ANKRD33B, ANKS1A, ANLN, ANO1, ANO10, ANO9, ANTXR1, ANXA10, ANXA2, ANXA3, ANXA8L1, AP1G2, AP1S1, APCDD1L, APEX2, APLP2, APMAP, APOL3, ARAP1, ARAP3, AREG, ARF1, ARFGEF2, ARGLU1, ARHGAP1,
ARHGAP23, ARHGAP32, ARHGAP40, ARHGDIB, ARHGEF1, ARHGEF3, ARHGEF35, ARHGEF37, ARHGEF4, ARHGEF5, ARHGEF7, ARID5B, ARL10, ARL4C, ARMC6, ARMCX3, ARPC1A, ARPC4-TTLL3, ARPC5L, ARRDC1, ARSD, ARSJ, ASAP2, ASCC2, ASPH,
ASS1, ASXL1, ATAD2, ATF6B, ATF7IP2, ATG14, ATG2A, ATP10D, ATP13A3, ATP2C2, ATP5F1A, ATP5MC1, ATP6V0A1, ATRIP, ATXN1, AURKA, AURKB, AUTS2, B3GNT5, B3GNT9, B4GALT5, B9D1, BAG3, BAG5, BARX2,
BASP1, BBS2, BCAM, BCAR1, BCAR3, BCL11B, BCL2L1, BCR, BDKRB2, BICD2, BIVM, BLACAT1, BLCAP, BLNK, BLTP2, BMAL2, BMP4, BNC1, BOLL, BRCA1, BRD9, BRK1, BRMS1L, BSPRY, BTC,
BTG2, BTN3A3, BUB1, BUB1B-PAK6, BZW2, C1orf21, C1orf216, C1QTNF6, C2orf68, C8orf33, C9orf78, CA2, CA9, CAB39, CACNG4, CAMK2D, CAPN1, CAPN14, CAPN2, CARD10, CARD11, CARD6, CARS2, CASP1, CASP2,
CASP4, CAV1, CAVIN3, CBFB, CBR1, CBR3, CBY2, CC2D2A, CCBE1, CCDC120, CCDC142, CCDC144A, CCDC146, CCDC169, CCDC86, CCDC93, CCN3, CCNB1, CCND1, CCND2, CCNE2, CCNF, CCNJL, CCRL2, CCT4,
CCT5, CD109, CD22, CD24, CD2AP, CD40, CD44, CD46, CD47, CD59, CD68, CD83, CD9, CDA, CDC25A, CDC25B, CDC42BPG, CDC42EP1, CDC45, CDC6, CDCA4, CDCA5, CDCA7, CDCA8, CDH11,
CDH26, CDK1, CDK14, CDK2, CDK5RAP3, CDKN3, CDPF1, CDT1, CDX2, CEL, CELA3A, CELF2, CENPK, CENPN, CENPT, CEP15, CEP152, CEP72, CEP85, CES2, CES4A, CFAP20, CFAP20DC, CFAP298, CFB,
CFDP1, CGAS, CHAF1A, CHAF1B, CHEK1, CHEK2, CHERP, CHKA, CHML, CHMP4B, CHST11, CIAO1, CKAP2L, CLCA2, CLCN1, CLDN2, CLIC1, CLMB, CLMN, CLN8, CLPB, CMAS, CMIP, CNKSR1, CNOT6,
CNTN1, CNTNAP3B, COA3, COA4, COASY, COG3, COG4, COG8, COIL, COL17A1, COL27A1, COL4A5, COL4A6, COPG2, COQ4, COQ8A, COQ9, CORO2A, CORO6, CPA4, CPA5, CPNE1, CPOX, CPSF6, CPSF7,
CPVL, CRABP2, CRACDL, CRISPLD2, CRYBG1, CSK, CST3, CSTF1, CSTF2, CTAGE8, CTDSPL, CTNND1, CTSA, CTSH, CUL9, CWC25, CWF19L2, CXCL3, CXCL8, CYB561A3, CYB5A, CYB5R4, CYP19A1, CYP1A1, CYP2J2,
CYP4F11, CYRIB, CYTH3, DAG1, DAPP1, DCAF1, DCAKD, DCBLD2, DCPS, DDB1, DDB2, DDO, DDR1, DDTL, DDX11, DDX17, DDX18, DDX19A, DDX23, DDX27, DDX39A, DDX43, DDX47, DELE1, DENND11,
DENND2D, DENND3, DEPDC1B, DERL1, DFFA, DGCR8, DGKA, DGKH, DHCR24, DHCR7, DHDDS, DHFR, DHRS12, DHRS7B, DHTKD1, DHX33, DHX34, DHX38, DHX8, DIAPH1, DIDO1, DIP2A, DIS3, DISP2, DKK1,
DLC1, DLG1, DLGAP5, DLK2, DLL1, DMAC2L, DMAP1, DMTN, DNAAF5, DNAH11, DNAH2, DNAH5, DNAJA2, DNAJA4, DNAJB1, DNAJC11, DNAJC5, DNAJC7, DNAJC9, DNASE1L1, DNMT1, DOCK9, DOK7, DPEP2, DPP3,
DQX1, DRC11, DSC3, DSCC1, DSG3, DSN1, DSPP, DTL, DTX2, DTX4, DUS2, DUSP10, DUSP4, DUSP5, DUSP7, DYNC1LI2, DYNLRB2, E2F1, E2F4, E2F7, EBAG9, EDN1, EDNRA, EEF1AKMT4, EEF1D,
EFEMP1, EFHD2, EFNB1, EFNB2, EFS, EFTUD2, EGFLAM, EGFR, EGR1, EHD1, EHD2, EHD4, EHF, EHHADH, EHMT1, EI24, EIF2S2, EIF3A, EIF3D, EIF4A1, EIF4B, EIF4G1, ELAC2, ELAVL2, ELF3,
ELL2, ELMO3, ELOA, ELP2, EME1, EMP2, ENC1, ENPP5, ENTPD6, ENTR1, EPAS1, EPB41L1, EPCAM, EPHA1, EPHA2, EPHA4, EPHX2, EPM2AIP1, EPN2, EPS8L2, EPSTI1, ERCC5, ERCC6, ERCC6L, EREG,
ERG, ERGIC1, ERMP1, ERO1A, ERVMER34-1, ESCO2, ESM1, ESPL1, ESR1, ESRP1, ESRP2, ESYT2, ETS1, ETS2, ETV7, EVA1A, EXO1, EXOC3, EXOC5, EXOC8, EXOSC2, EXT1, EXTL3, EYA2, F11R,
F2R, F2RL1, F3, FA2H, FABP5, FADD, FAM110C, FAM111B, FAM120A, FAM217B, FAM24B, FAM86B1, FAM91A1, FANCA, FANCB, FANCD2, FANCG, FANCI, FANCL, FASTKD3, FASTKD4, FAT2, FBLIM1, FBN2, FBP1,
FBXO21, FBXO32, FBXO34, FBXO38, FCF1, FDFT1, FDPS, FEN1, FER, FERMT1, FEZF1, FGD3, FGFBP1, FHIT, FHL2, FHOD1, FIGN, FKBP11, FKBP1A, FLII, FLOT2, FMNL2, FMNL3, FN1, FOCAD,
FOLR3, FOSB, FOSL1, FOSL2, FOXM1, FOXP1, FOXRED1, FREM2, FRMD6, FST, FTH1, FUT3, FUT8, FXYD5, FYB1, FZD6, G3BP1, GABRE, GAD1, GALE, GALNT12, GALNT14, GALNT18, GALNT2, GALP,
GANC, GAS6, GATD1, GBE1, GCA, GCLC, GCLM, GCNT1, GDF15, GEMIN5, GGCT, GINS1, GINS2, GINS3, GINS4, GIT1, GJA3, GJB3, GJB4, GJB5, GLE1, GLI3, GLIPR1L1, GLUL, GM2A,
GMNN, GNAI2, GNAI3, GNPDA1, GOT2, GPALPP1, GPATCH8, GPCPD1, GPD1L, GPR176, GPR87, GPRC5A, GPSM2, GPX2, GRAMD2B, GRB14, GRB7, GRHL2, GRID1, GRK5, GRN, GRPEL1, GRWD1, GSDME, GSTO2,
GSTP1, GTF3C2, GTF3C5, GUCD1, GYS1, H2AC11, HADH, HARS1, HAS3, HAUS5, HCAR3, HDHD2, HEATR3, HECW1, HENMT1, HIBCH, HILPDA, HJURP, HM13, HMGCR, HMGN2, HMGXB3, HNRNPH1, HNRNPUL1, HOOK2,
HORMAD1, HOXA7, HOXC11, HPCAL1, HRNR, HS3ST1, HS3ST3A1, HSD17B4, HSP90AA1, HSP90AB1, HSPA1B, HSPA8, HSPG2, HSPH1, HTRA1, HTRA3, HYLS1, IAH1, IARS2, ICAM1, ID1, IER3, IFFO2, IFI16, IFT74,
IGFBP4, IGSF9, IKZF2, IL17RE, IL18, IL1R2, IL1RN, IL31RA, IL36G, IL36R, IL38, IL4R, IL7R, IMPDH2, INCENP, INF2, INHBB, INPP1, INPP4B, INPP5D, INSIG2, INTS5, IPO4, IRF1, IRF5,
IRF6, IRF7, IRS2, IRX3, ISY1-RAB43, ITGA2, ITGA4, ITGA6, ITGB2, ITGB6, ITGBL1, ITM2B, ITPK1, ITPRID2, IVL, IVNS1ABP, JAG1, JARID2, JPT2, JRK, JUP, KAT2A, KAZN, KBTBD6, KCNH4,
KCNK1, KCNN4, KCNS3, KCTD1, KCTD11, KCTD12, KDM2A, KHDC4, KHDRBS1, KIAA0040, KIAA0930, KIAA1217, KIAA1549L, KIAA1671, KIF18B, KIF22, KIF24, KIF2C, KIF3B, KIFC1, KIFC3, KITLG, KLF5, KLF7, KLHL21,
KLK10, KPNB1, KRT14, KRT15, KRT16, KRT18, KRT36, KRT4, KRT6A, KRT6B, KRT80, KRTAP11-1, KRTAP2-3, KRTAP4-1, KYAT1, L3HYPDH, LACC1, LAMA4, LAMB3, LAMC2, LAMP1, LAMTOR1, LAP3, LARGE2, LBHD1,
LCMT2, LCN2, LDHA, LDLR, LDLRAP1, LEF1, LGALS3BP, LGALS9C, LHX1, LHX5, LIMA1, LITAF, LMNB1, LOC102724023, LOC112694756, LONP2, LOX, LPAR1, LPAR5, LPCAT1, LPCAT2, LPIN3, LRATD1, LRATD2, LRCH1,
LRIG1, LRIG3, LRP8, LRRC14, LRRC61, LRRC8A, LRRC8E, LRRFIP1, LSM11, LTBP3, LTBR, LTV1, LUC7L3, LY6D, LYAR, LYPD3, LYPD5, LYPD6, LYPLAL1, LZTS1, MACC1, MAEA, MAL2, MALL, MANBAL,
MANEAL, MAOA, MAP2K3, MAP3K1, MAP3K11, MAP3K14, MAP3K21, MAP3K5, MAP3K9, MAP7, MAPK13, MAPK3, MAPKAP1, MAPKAPK3, MAPKBP1, MAPRE1, MARCKS, MARK1, MARS2, MARVELD3, MAST4, MAT2A, MATN2, MBD1, MBNL2,
MBNL3, MCC, MCL1, MCM3, MCM4, MCM5, MCM6, MCM7, MCMBP, MCTP2, MCU, MDFI, MDFIC, MDK, MEAK7, MECOM, MED7, MELK, MEST, METTL3, MFN2, MFSD6, MGA, MGAT4B, MGLL,
MGME1, MICAL2, MICALL1, MICALL2, MILR1, MIMS2, MIPEP, MIS18BP1, MLKL, MLXIPL, MMACHC, MMP14, MMRN2, MMS22L, MNS1, MOB3B, MOCOS, MOK, MON1B, MORC4, MPP3, MPRIP, MPZL2, MRE11, MREG,
MRI1, MRM2, MROH6, MRPL10, MRPL13, MRPL16, MRPL17, MRPL23, MRPL30, MRPL32, MRPL48, MRPL49, MRPL57, MRPS2, MRPS30, MRTO4, MSH2, MSH6, MSLN, MSMO1, MSN, MST1R, MT1F, MTARC1, MTBP,
MTCL2, MTHFD1, MTHFSD, MTLN, MTRF1, MTSS1, MTSS2, MUC4, MXD1, MXRA5, MYBBP1A, MYBL2, MYC, MYCBP, MYCBP2, MYD88, MYEOV, MYO10, MYO18A, MYO19, MYO1B, MYO1D, MYO1E, MYO5B, MYO5C,
MYO9B, MYOF, MYORG, MZF1, NAA16, NABP1, NADSYN1, NAMPT, NAP1L4, NAV2, NBEAL2, NBPF26, NBPF3, NCAPD2, NCAPD3, NCAPG, NCAPG2, NCAPH, NDFIP2, NDRG1, NDRG4, NDST1, NDUFAF6, NECTIN1, NECTIN3,
NECTIN4, NEFL, NEK2, NEK6, NEK8, NELFB, NELFCD, NEMP1, NETO2, NEU3, NEURL1B, NFATC2IP, NFKBIA, NFKBIZ, NFRKB, NFS1, NHLH2, NHLRC3, NHS, NHSL3, NIP7, NIPAL1, NIPAL4, NKX1-2, NLE1,
NLGN4X, NLK, NLN, NLRP1, NOA1, NOLC1, NOM1, NOP16, NOP56, NOTCH1, NPBWR1, NPEPL1, NPHP4, NPM2, NPNT, NPRL3, NPY4R2, NQO1, NR1D1, NR1D2, NR2E1, NR3C1, NRG1, NRIP1, NRM,
NRP2, NSD2, NSDHL, NSMCE1, NSUN2, NT5DC4, NT5E, NTN4, NTPCR, NUAK2, NUBPL, NUDT15, NUDT19, NUDT21, NUP188, NUP62CL, NUP85, NXT1, OAS3, OAT, ODF2, OGDH, OLR1, OOEP, OR2A7,
ORC6, OSBP, OSBPL10, OSBPL2, OSBPL3, OSBPL7, OSER1, OSGEPL1, OTUB1, OTULIN, OVOL2, OXSR1, P2RX5, P2RY1, P2RY2, P3H2, P4HTM, PA2G4, PAAF1, PABIR2, PABPC4, PAN3, PARP1, PARP12, PAX8,
PCGF3, PCID2, PCNA, PCNX2, PCSK5, PCYOX1L, PDCD6, PDCD7, PDGFD, PDLIM1, PDLIM4, PDP2, PDXDC1, PDZD2, PEAR1, PEBP1, PEDS1, PER2, PGK1, PGM2, PHAX, PHB1, PHF19, PHF7, PHKB,
PHLDA1, PHLDA2, PHLPP1, PI4K2A, PIDD1, PIGU, PIGW, PIK3C3, PIMREG, PISD, PITPNM1, PITPNM3, PKM, PKP1, PKP2, PKP3, PLA2G15, PLAAT1, PLAT, PLCB1, PLCB3, PLCD3, PLCG1, PLCXD2, PLEK2,
PLEKHA6, PLEKHA7, PLEKHB2, PLEKHG6, PLK1, PLK2, PLOD2, PLPP3, PLPP6, PLSCR1, PLTP, PLXNA2, PLXNB1, PLXNB3, PMPCA, PNN, PNPLA4, POC1A, PODXL, POLA1, POLA2, POLD3, POLDIP2, POLE2, POLE3,
POLH, POLR1B, POLR1E, POLR2C, POLR2H, POM121, POM121C, PPARG, PPIA, PPIF, PPL, PPP1R12B, PPP1R13L, PPP1R14C, PPP2R2B, PPP4R4, PPRC1, PPY, PRAG1, PRC1, PRDM15, PRDX1, PRG2, PRKAR1B, PRKCD,
PRKG2, PRKX, PRNP, PROC, PROM2, PROSER2, PROSER3, PRPF38A, PRPF38B, PRPF4, PRPF6, PRPS2, PRSS8, PSCA, PSD3, PSD4, PSMA1, PSMB3, PSMC3IP, PSMC6, PSMD11, PSMD3, PSME1, PSME3, PSME3IP1,
PSPC1, PTCHD4, PTDSS1, PTGER4, PTGES, PTGFRN, PTGS1, PTGS2, PTHLH, PTK2B, PTK6, PTMA, PTPN1, PTPN13, PTPRB, PUDP, PXDN, PXMP4, PYDC1, PYGB, PYGL, PYROXD2, QARS1, QNG1, RAB11FIP4,
RAB22A, RAB27B, RAB36, RAB8A, RABGGTA, RABGGTB, RAD21, RAD54L, RAD9A, RADX, RAI1, RALB, RALGAPB, RALGDS, RALGPS1, RAN, RANBP1, RAP2B, RAPGEF3, RAPGEF5, RAPGEFL1, RASEF, RASGRF1, RASIP1, RASSF10,
RAVER1, RB1, RBL1, RBL2, RBM12, RBM12B, RBM15, RBM18, RBM26, RBM4B, RBP4, RDM1, RECQL, RECQL4, RELA, REPS1, RETREG1, REV1, REXO2, RFC2, RFC3, RFC5, RFWD3, RGS12, RHOBTB2,
RHOG, RIBC2, RIN1, RIN2, RIPK4, RLN2, RNASE7, RND3, RNF114, RNF141, RNF149, RNF207, RNF43, RNPS1, RPE65, RPL12, RPL15, RPL17-C18orf32, RPL29, RPS18, RPS6, RPS6KA1, RPS6KA5, RPUSD4, RRAGA,
RRM2, RRP15, RRP1B, RSRP1, RTEL1, RTF2, RTKN2, RUFY1, RUNDC1, RUNX1, RUNX2, RXRA, RYR2, S100A11, S100A9, SACK1A, SACK1D, SACK1F, SACK1H, SAMD10, SAMD12, SATB1, SAV1, SBNO1, SBNO2,
SCAMP2, SCEL, SCFD2, SCN8A, SDC4, SDHA, SDR16C5, SDR42E1, SEC14L2, SEMA3A, SEMA4A, SEMA4B, SEMA5A, SEMA6D, SEPTIN8, SEPTIN9, SERBP1, SERINC2, SERPINB13, SERPINB2, SERPINB3, SERPINB5, SERPINE1, SESN1, SETBP1,
SETD6, SF1, SF3B3, SF3B5, SFPQ, SFXN1, SFXN2, SFXN4, SGK1, SGPP2, SH2B3, SH2D3A, SH2D4A, SH3BP1, SH3BP4, SH3BP5L, SH3PXD2A, SH3TC2, SH3YL1, SHB, SHCBP1, SHMT1, SHPK, SIPA1L2, SIPA1L3,
SIRAL2, SLBP, SLC15A2, SLC16A5, SLC16A7, SLC1A3, SLC20A1, SLC22A3, SLC25A10, SLC25A15, SLC25A24, SLC25A27, SLC25A28, SLC25A37, SLC25A5, SLC2A1, SLC35A4, SLC35F3, SLC36A4, SLC37A2, SLC48A1, SLC52A3, SLC6A6, SLC7A5, SLC7A8,
SLC9A1, SLCO3A1, SLCO4A1, SLFN11, SLFN5, SLTM, SMAD3, SMARCA2, SMIM10L2B, SMPD4, SMTN, SNAI2, SNAP47, SNRNP200, SNRNP48, SNRPA1, SNX1, SNX19, SORCS2, SORD, SORL1, SOX13, SOX7, SOX9, SP100,
SP5, SPAM1, SPATA13, SPATA18, SPATA2, SPATS2L, SPC25, SPG7, SPIDR, SPINT1, SPPL2A, SPRR1B, SPTLC2, SQLE, SQOR, SRC, SRD5A1, SRGAP2, SRRM1, SRRT, SRSF10, SRSF2, SRSF3, SRSF4, SRSF5,
SRSF6, SRSF7, SRXN1, SS18L1, SSBP1, SSH1, SSH3, SSRP1, ST3GAL1, ST6GALNAC2, STARD7, STAT1, STAT3, STAU1, STEAP3, STK10, STK17A, STK35, STK4, STMN3, STRIP2, STS, STYK1, SUDS3, SUGP2,
SULF2, SULT1A2, SUMO2, SUSD1, SUSD2, SUSD4, SUV39H1, SYBU, SYK, SYNDIG1, SYNGR2, SYT16, SYT17, TAB3, TAC4, TACC3, TAF4B, TAF5, TAGLN2, TALDO1, TAPBP, TARBP1, TARDBP, TBC1D14, TBC1D2,
TBC1D22A, TBC1D2B, TBC1D30, TBC1D31, TBC1D4, TBC1D8, TBC1D8B, TBL3, TCAF1, TCERG1, TCF19, TCIRG1, TCOF1, TECR, TEF, TENM3, TENT4A, TENT5B, TFAM, TFAP2A, TFAP2C, TFDP1, TFRC, TGFA, TGFB1I1,
TGIF2, TH, THAP4, THBD, THBS1, THEM4, THEM6, THOC3, THRB, THSD4, TIAM1, TICRR, TIMP3, TIMP4, TIPIN, TJP2, TK1, TKT, TLE1, TLE4, TM4SF19, TM7SF3, TM9SF4, TMBIM1, TMCO4,
TMCO6, TMEM109, TMEM139, TMEM143, TMEM154, TMEM156, TMEM164, TMEM201, TMEM203, TMEM216, TMEM40, TMEM43, TMEM52B, TMEM60, TMEM61, TMX1, TNFAIP2, TNFAIP3, TNFRSF21, TNIP1, TNNI2, TNS3, TNS4, TOB1, TOE1,
TOMM34, TONSL, TOP1, TOP2A, TP63, TPBG, TPCN1, TPD52L1, TPD52L2, TPGS1, TPGS2, TPP2, TPT1, TPX2, TRA2B, TRAIP, TRIAP1, TRIB1, TRIM16, TRIM22, TRIM4, TRIM5, TRIM59, TRIOBP, TRIP13,
TRMT6, TRUB2, TSEN34, TSKU, TSLIG2, TSPAN1, TSPAN14, TSPAN31, TSPAN7, TSTD1, TTC1, TTC12, TTC14, TTC19, TTI1, TTLL10, TTLL11, TTLL12, TUBA1B, TUBA4A, TUBAL3, TUBB, TUBB4B, TUBB6, TUBGCP2,
TXN2, TYW1B, TYW2, UBAC1, UBAC2, UBASH3B, UBE2C, UBE2L6, UBE3C, UBL4A, UBR7, UCHL3, UGDH, UGT1A6, UHMK1, UHRF1, UHRF2, UIMC1, UMPS, UNC119B, UNC13D, UNC93B1, UNG, UPF3A, UPP1,
UQCC1, URB1, USP4, USP48, UTP18, UTP23, UTP4, UXS1, UXT, VAV1, VAV2, VAV3, VCP, VCPKMT, VDAC1, VDR, VEGFC, VGLL1, VILL, VPS26B, VPS4B, VSIR, WASHC5, WDFY2, WDHD1,
WDR5, WDR62, WDR76, WDR77, WDR89, WDR90, WFDC2, WLS, WNT7A, WNT7B, WRNIP1, WWC1, WWOX, XDH, XPC, YBX3, YLPM1, YOD1, YTHDF1, YWHAB, ZBED8, ZBTB18, ZC3H12A, ZC3H18, ZCCHC17,
ZDHHC23, ZDHHC5, ZDHHC6, ZDHHC7, ZFC3H1, ZFP36, ZFYVE21, ZG16B, ZKSCAN2, ZMAT2, ZMAT3, ZNF121, ZNF165, ZNF177, ZNF185, ZNF22, ZNF229, ZNF337, ZNF341, ZNF367, ZNF397, ZNF426, ZNF440, ZNF488, ZNF501,
ZNF502, ZNF506, ZNF512, ZNF514, ZNF519, ZNF525, ZNF544, ZNF556, ZNF561, ZNF563, ZNF585B, ZNF678, ZNF692, ZNF718, ZNF830, ZNF841, ZNFX1, ZP3, ZSWIM1, ZWINT

Down-regulated or lower (1289):
AARS1, ABCA3, ABCA5, ABCC6, ABHD8, ABL2, ABR, ACACB, ACAD11, ACKR4, ACO1, ACOT13, ACOT2, ACOX1, ACP2, ACP6, ACSL1, ACTA2, ACTN3, ACTR2, ACVR1, ADAMTSL4, ADCY1, ADCY9, ADD3,
ADGRA2, ADGRB1, ADGRB2, ADGRB3, ADGRG6, ADGRL1, ADRA2C, AFF4, AGAP2, AGAP9, AGR2, AGTR1, AHRR, AKAP12, AKAP8L, AKIRIN1, AKNA, AKR1E2, ALKBH8, ALPG, ALPL, ALX1, AMFR, AMIGO2, AMMECR1L,
AMOT, ANAPC16, ANK2, ANKRD28, ANKRD34A, ANO6, ANP32E, ANTXR2, ANXA6, AP4E1, APBA2, APBB1, APH1B, APLP1, APOC1, APPBP2, ARF4, ARHGAP21, ARHGEF11, ARHGEF2, ARHGEF9, ARID3B, ARL14EPL, ARL4A, ARL5B,
ARL6IP5, ARMCX1, ARMCX4, ARPIN-AP3S2, ARRB1, ASAH1, ASCC1, ASIC1, ASNS, ASPHD2, ASPNAT, ATF3, ATF4, ATF5, ATG12, ATG9A, ATP10A, ATP11A, ATP1B1, ATP2A2, ATP2B1, ATP5F1C, ATP6AP1, ATP8A1, ATP8B2,
ATRAID, ATRNL1, ATXN2L, ATXN3L, ATXN7L3B, AXIN2, AZIN2, B4GALNT3, BAG2, BCAT1, BCHE, BCL6, BCL7A, BCL9, BCOR, BCORL1, BDNF, BEGAIN, BEND7, BEST1, BEX2, BIN1, BIRC2, BLTP3A, BMERB1,
BMP7, BMPR1A, BOC, BORCS7, BRAF, BRD4, BRINP3, BRSK1, BRSK2, BST2, BTNL9, C1D, C1orf53, C1orf54, C1QL1, C20orf96, C5, C6orf120, C6orf89, CA12, CA14, CA8, CABLES1, CACHD1, CACNA1H,
CACNA2D1, CACNB4, CACNG7, CALD1, CARS1, CASK, CASKIN1, CASTOR2, CASZ1, CBLN3, CBX4, CBX8, CCDC28B, CCDC50, CCDC74B, CCDC92, CCL3L1, CCN2, CCNB3, CCNJ, CCNY, CCPG1, CD160, CD55, CD99L2,
CDC42EP3, CDC50B, CDC73, CDH2, CDIN1, CDK19, CDKN1B, CDKN1C, CDKN2B, CDV3, CDYL, CEBPG, CENATAC, CEP63, CERS2, CFAP299, CFAP73, CFH, CFL2, CHAC1, CHD6, CHMP1B, CHMP4B, CHN1, CHPT1,
CHST15, CHST3, CHSY1, CIB2, CITED2, CKS1B, CLASP2, CLCN3, CLCN4, CLCN5, CLDN1, CLDN16, CLIC4, CLPTM1, CLPTM1L, CLSTN1, CLU, CMTM4, CMTM7, CNKSR3, CNN3, CNRIP1, CNTNAP1, COL14A1, COL18A1,
COL1A1, COL26A1, COL5A2, COL6A1, COMMD1, COMMD3, COMMD3-BMI1, COPA, COQ10A, CORIN, COX7A2L, CPE, CPEB1, CPEB4, CPQ, CPT1C, CRACD, CRAMP1, CRAT, CREBBP, CREM, CRK, CRLF1, CRTAP, CRTC3,
CRY1, CSPG4, CSRNP2, CTDSP2, CTF1, CTNNA1, CTPS1, CTPS2, CTSF, CUBN, CUL7, CXADR, CXXC4, CXXC5, CYP26A1, CYP26B1, CYP4F22, CYP4V2, CYP51A1, DACT3, DCAF8, DCLK2, DCP1B, DCUN1D5, DDIT3,
DDR2, DDX10, DDX6, DENND4B, DENND5A, DENND5B, DGAT2, DHRS2, DHRS3, DIPK1B, DIRAS2, DIXDC1, DLGAP1, DLGAP3, DLL4, DLX2, DLX5, DMBX1, DMRT2, DMXL2, DNAJB2, DNAJB6, DNAJC1, DNAJC3, DNAJC6,
DNASE2, DNER, DNM3, DNMT3A, DNMT3B, DOCK1, DOCK3, DOCK7, DOP1B, DPP9, DUSP12, DUSP16, DUSP6, DUSP9, DVL3, DYNC1LI1, DZIP1, E2F3, E2F5, EBF4, EBNA1BP2, ECH1, ECI2, EEF1A2, EEF1AKMT2,
EFEMP2, EFHD1, EGFL7, EID3, EIF1, EIF1B, ELFN1, ELOVL4, EML1, EML4, EMP1, EMP3, EMX1, ENAH, ENDOD1, ENO3, EP300, EPB41, EPC1, EPHA3, EPOR, ERI1, ERICH2, ERMARD, ERN1,
ERRFI1, ETV1, EZR, FADS2, FAM120AOS, FAM168B, FAM171B, FAM184A, FAM193A, FAM234B, FAT3, FAT4, FAXDC2, FBLN5, FBXL16, FBXO10, FBXO17, FBXO27, FBXW4, FCGBP, FERMT2, FGD1, FGF11, FGF13, FGF20,
FGF5, FGFR1, FGFR2, FKBP10, FKBP14, FKBP1B, FKBP9, FLOT1, FLRT2, FLT4, FMN1, FMNL1, FNDC3B, FNDC4, FOXC1, FOXN3, FOXO3, FOXP2, FRA10AC1, FUOM, FURIN, FZD2, FZD8, GAB2, GABARAPL1,
GABBR1, GALC, GALNT17, GARRE1, GARS1, GATAD1, GATAD2B, GBA1, GBP2, GCG, GCNT2, GDAP1, GDF11, GDI2, GGA2, GGT7, GINM1, GJA1, GKAP1, GKN1, GLB1, GLDC, GLIPR2, GLIS2, GLRX,
GLRX2, GLT8D2, GNAI1, GNAL, GNB4, GNE, GNG11, GNS, GOLGA8M, GOLM1, GOLM2, GOLPH3L, GOLT1A, GPC3, GPC6, GPHRA, GPR158, GPR17, GPR27, GPRASP1, GRAMD1A, GRB10, GSE1, GSPT2, GSTA4,
GSTM4, GTF2A1, GTF2IRD1, GTF3C6, GTPBP4, GUCY1A1, GXYLT1, GYG1, H1-0, H1-2, H2BC15, H6PD, HABP4, HADHA, HAND1, HAPLN1, HAPLN3, HAX1, HDAC9, HDGFL3, HDX, HEBP1, HECA, HECTD4, HECW2,
HERPUD1, HEXB, HEYL, HGSNAT, HIBADH, HINT3, HMOX1, HMX1, HNRNPH3, HNRNPLL, HOMER2, HOXA10, HOXA11, HOXA3, HOXA5, HOXB2, HOXB3, HOXB4, HOXB5, HOXB6, HOXB8, HOXB9, HOXC10, HOXC4, HOXC6,
HOXC8, HOXC9, HOXD8, HS2ST1, HSBP1L1, HSPA13, HSPA9, HTR7, HYOU1, ICA1L, ICAM5, ID2, ID4, IDH1, IDH2, IFFO1, IFRD1, IGF2BP1, IGF2BP3, IGF2R, IGFBP3, IGFBPL1, IL10RA, IL13RA1, INA,
INHBE, INPP5J, INSR, IQSEC1, IQSEC2, ISG15, ISG20, ISL1, ISL2, ITGA5, ITGA7, ITGAV, ITGB1, ITPR1, JADE1, JAK3, JAKMIP3, JAM3, JAZF1, JMY, JPH3, JTB, KANK1, KAZALD1, KCMF1,
KCNAB3, KCNJ12, KCNQ2, KCNQ4, KCTD20, KDELR1, KDM4A, KDM5B, KDM6B, KERA, KIAA0825, KIF17, KIF1A, KIF21A, KIF21B, KIF5A, KIF5B, KIF5C, KIRREL1, KLF11, KLF2, KLF6, KLF9, KLHDC9, KLHL13,
KLHL15, KLHL24, KLHL5, KNDC1, KRTCAP2, L1CAM, LAMB1, LAMC1, LAMC3, LAPTM4A, LARP4B, LATS1, LATS2, LCORL, LHX2, LHX9, LIMD2, LIMS1, LIMS2, LIN54, LIX1L, LLGL1, LMCD1, LMNB2, LOC102724428,
LOC102724560, LONRF3, LPGAT1, LPP, LRP11, LRRC10B, LRRC4B, LRRK2, LSM10, LTAP1, LTBP3, LTBP4, LUM, LYPLA1, LZTS3, MACROH2A2, MAGEA3, MAGED1, MAN2A2, MAP1B, MAP1LC3B, MAP3K12, MAP3K2, MAP4, MAPK8IP1,
MAPKAPK2, MARS1, MAT1A, MBL2, MCTP1, MEF2D, MEIOB, MEIS1, MEIS3, MERTK, METAP2, MEX3A, MFAP3L, MIA3, MICAL1, MICB, MICU3, MLLT10, MLLT11, MLXIPL, MMP1, MMP10, MMP3, MMRN1, MOCS1,
MOGAT3, MORC2, MOSPD1, MPC2, MPZL1, MRAS, MRC2, MRFAP1L1, MRPS6, MSR1, MSRB3, MTHFD1L, MTHFD2, MTHFR, MTMR11, MTMR3, MTX3, MUC1, MUC3B, MUSK, MVB12B, MXRA7, MYCL, MYEF2, MYF5,
MYL9, MYO15B, NAAA, NAGA, NANOS3, NAP1L3, NAPSA, NAV1, NAXE, NBAS, NBDY, NBEA, NBPF1, NCEH1, NCOA1, NCOA2, NCR3LG1, NDFIP1, NDUFAB1, NEBL, NECTIN2, NEFH, NEGR1, NEK7, NEK9,
NEO1, NES, NFATC1, NFATC4, NFIX, NFKBIB, NFYC, NGEF, NHLRC2, NINL, NIPA1, NKD1, NKX2-1, NKX2-5, NKX6-1, NLGN1, NLGN2, NLRP2, NME4, NME6, NNT, NOL4L, NOMO1, NOMO2, NOTCH2,
NOTCH3, NPIPA2, NPL, NPRL2, NPTX2, NPTXR, NR2F1, NR4A3, NREP, NRP1, NRSN2, NT5C2, NUAK1, NUCB2, NUCKS1, NUDT11, NUDT5, NXPH3, OCLN, OGDHL, OLFM2, ONECUT3, OPTN, OSBPL6, OSTM1,
OSTN, OTOGL, P2RX4, P3H1, P3H3, P4HB, PABPC4L, PACSIN1, PAFAH1B1, PAIP2, PALD1, PALLD, PALM, PALS1, PARD3, PARD6B, PAX1, PAX6, PAX9, PBX3, PCBD1, PCBP2, PCCB, PCDH10, PCDH7,
PCDH9, PCDHGB6, PCK2, PCOLCE, PCOLCE2, PCSK1N, PCSK4, PDE10A, PDE4A, PDE4B, PDE4D, PDE8A, PDGFC, PDIA6, PDLIM7, PDZK1, PEA15, PEX19, PGAP4, PGAP6, PGGHG, PHC1, PHF10, PHF20, PHF21A,
PHGDH, PHYH, PIANP, PIAS3, PIGC, PIGP, PIGZ, PIK3C2B, PIP4P2, PIP5K1A, PITPNA, PKD1, PKIG, PLA2G4C, PLBD2, PLCB4, PLCD4, PLCXD1, PLD3, PLEKHG2, PLEKHH1, PLEKHO1, PLIN2, PLIN4, PLOD1,
PLPP1, PLPPR4, PNMA1, PNMA2, PNMA8A, POC1B, POC1B-GALNT4, POGZ, POLR3C, POLR3GL, POMK, POSTN, PPIC, PPIL4, PPP1R3B, PPP2R5B, PPP3CA, PPP3R1, PRAME, PRDM6, PRDM8, PRDX5, PRKAA2, PRKAR2A, PRKAR2B,
PRKCG, PRKCSH, PRKG1, PROS1, PRR13, PRR36, PRRT1, PRRT2, PRSS16, PRTN3, PRUNE1, PSAT1, PSMB4, PSMD4, PSPH, PTCH1, PTGES3L, PTMS, PTPDC1, PTPN11, PTPN21, PTPRG, PTPRH, PTPRJ, PTX3,
PYGO1, QKI, QPRT, RAB15, RAB18, RAB21, RAB31, RAB6B, RAD23B, RAD54L2, RADIL, RANBP17, RAP1B, RAP1GAP2, RAPGEF2, RASL10B, RBFOX2, RBM20, RBM5, RBMS2, RBMS3, RBPMS2, RCHY1, RCN1, RCOR2,
RDH10, REEP1, REEP2, RERE, RFLNB, RFX6, RGMB, RHOB, RHOQ, RIMKLA, RIMS3, RNF11, RNF115, RNF130, RNF157, RNF2, RNF215, RNF217, RNF41, RO60, ROBO1, RORA, RPH3AL, RPL9, RPN1,
RPS6KL1, RRAGD, RREB1, RSL24D1, RSPH3, RSU1, RTL5, RTN4RL2, RUNX3, RUSC2, RWDD1, S100A13, S100A4, SAE1, SALL2, SAMD11, SAMD4A, SARS1, SASH1, SATB2, SBK1, SCAF8, SCAND3, SCARF2, SCCPDH,
SCD, SCIN, SCMH1, SCRN1, SCYL2, SDC2, SDC3, SEC22C, SEC61A1, SEC61A2, SEL1L, SELENOM, SEMA3C, SEMA4G, SEMA6B, SEPSECS, SEPTIN3, SERAC1, SERINC1, SERINC5, SERPINB1, SERPINF1, SERTAD2, SESN2, SETD7,
SEZ6L2, SFTPA2, SGCA, SGPL1, SH2D2A, SH3BGRL, SHC1, SHISA3, SHOC2, SHOX2, SHROOM2, SHROOM3, SIDT2, SIGIRR, SIK3, SIRT1, SIX1, SKAP2, SKIDA1, SKIL, SLC12A3, SLC12A6, SLC12A7, SLC16A2, SLC17A7,
SLC1A4, SLC22A17, SLC22A23, SLC25A21, SLC25A23, SLC25A33, SLC25A38, SLC25A45, SLC29A2, SLC29A4, SLC2A3, SLC30A3, SLC30A8, SLC31A1, SLC35E1, SLC35F2, SLC38A1, SLC38A2, SLC38A3, SLC38A4, SLC39A14, SLC39A8, SLC40A1, SLC43A1, SLC44A1,
SLC47A1, SLC50A1, SLC6A17, SLC6A9, SLC7A2, SLCO2A1, SLF1, SLIT2, SMAD1, SMAD6, SMAD9, SMAP1, SMAP2, SMARCA1, SMARCD3, SMG5, SMIM14, SMIM3, SNAP91, SNPH, SNRPN, SNX9, SOAT1, SOBP, SOCS2,
SOD2, SORT1, SOX12, SPART, SPOCK2, SPOP, SPPL2A, SPRING1, SPRY1, SPRY4, SPSB4, SPTAN1, SPTBN2, SRFBP1, SRGAP2B, SRRM3, SSBP2, SSBP3, SSR3, STAM, STARD13, STARD4, STAU2, STOX1, STRADB,
STX11, STX7, STXBP1, STXBP5, SUCO, SUMF2, SUN1, SUSD5, SVIL, SWAP70, SYDE1, SYNE4, SYNGAP1, SYNGR3, SYNM, SYNPO2, SYT5, TAF6, TAGLN, TAX1BP1, TBC1D16, TBC1D9, TBKBP1, TBL1X, TBX1,
TBX20, TCEA1, TCF12, TCF7L2, TDG, TEAD1, TENM2, TERT, TET1, TFE3, TFPI, TFPI2, TGFB2, TGFBR2, THBS3, THNSL2, THRA, THSD7A, TIAM2, TIMM22, TIMMDC1, TIMP1, TJP3, TLE2, TLE3,
TM4SF1, TM9SF3, TMCC2, TMEM179, TMEM183A, TMEM192, TMEM207, TMEM219, TMEM242, TMEM268, TMEM37, TMEM41B, TMEM45A, TMEM47, TMEM59L, TMEM8B, TMEM9, TMEM94, TMPRSS15, TMPRSS4, TMSB15B, TMTC2, TNFRSF10B, TNFRSF10D, TNFRSF19,
TNFSF10, TNFSF9, TNNI3, TNNT1, TNRC6B, TOM1L2, TOR1AIP2, TOX, TP53I3, TP53INP2, TPM1, TPM2, TPPP, TPST1, TRABD2A, TRAF5, TRAM1L1, TRIB3, TRIM2, TRIM36, TRIM62, TRMT1L, TRPM4, TSC22D3, TSEN15,
TSPAN13, TSPAN18, TSPAN33, TTC28, TTC39A, TTL, TTLL3, TUBA1A, TUBB4A, TUBE1, TUFT1, TULP4, TWIST1, TXNL4A, TXNRD1, TXNRD2, UAP1L1, UBA1, UBE2D3, UBE2J1, UBE2Q1, UCHL1, UCP2, UEVLD, UFSP2,
ULBP1, UNC13A, UNC13D, UROS, USP12, USP18, USP6NL, USP9X, UVSSA, VANGL2, VASH1, VAX1, VCAN, VCL, VIM, VLDLR, VPS72, VWDE, WAC, WARS1, WDR41, WDR45, WNK1, WNK2, WNK3,
WNT10B, WNT3, WTAP, WWC2, WWC3, XAGE1A, XBP1, XIAP, XPOT, XPR1, YAF2, YAP1, YARS1, YME1L1, ZBED3, ZBTB10, ZBTB8A, ZCCHC14, ZCCHC2, ZCCHC24, ZCCHC3, ZCCHC8, ZDHHC1, ZDHHC17, ZDHHC2,
ZEB1, ZFAND3, ZFHX2, ZFHX3, ZFP30, ZFP69B, ZFX, ZIC4, ZIM3, ZKSCAN3, ZMYM3, ZMYND11, ZNF189, ZNF25, ZNF274, ZNF320, ZNF329, ZNF331, ZNF33A, ZNF347, ZNF358, ZNF37A, ZNF382, ZNF391, ZNF410,
ZNF429, ZNF445, ZNF467, ZNF48, ZNF483, ZNF517, ZNF609, ZNF611, ZNF664, ZNF770, ZNF777, ZNF827, ZSCAN18, ZSWIM5
